Set: BRD-A38878059_BL-077_VCAP_24.0_h_10.0_um
Species: Homo sapiens
Database: Harmonizome dataset LINCS L1000 CMAP Signatures of Differentially Expressed Genes for Small Molecules
Set type: small molecule perturbation
Association: gene-small molecule associations by differential expression of gene following small molecule perturbation
Measurement: gene expression by L1000 assay

Increased expression (79):
1060P11.3 ABAT ACSL3 AKIRIN1 ANKRD10 ANPEP ARHGEF3 ATF3 AZGP1 C6orf62 CAPG CCN2 CD47 CDKN1A CES1 CFB CLDN3 COL11A1 COL4A5 CXCL10 CYP1B1 DDIT4 DYNLT1 EFR3A ELAPOR1
ELOVL5 ENTREP1 F11R FERMT2 FKBP1B GALNT7 GLRX GP2 HERPUD1 HLA-DQA1 HOMER2 IFI30 IGF1R KLK2 KRAS LDLR LEPROT LGMN LPXN MAP7 MEIS2 MICAL2 MIR22HG MSMB NACC2
NAT1 NEFH NFKBIA NKX3-1 NUCB2 PBX3 PLA2G2A PLPP1 PRKCD RAP1GAP RHOBTB3 RTN4 SC5D SCD SEC14L2 SERINC5 SERPINA1 SERPINA3 SGK1 SH3BGRL SOX9 STC1 SYNE3 TGM4 TIPARP
TMEM41B TP53I3 WIPI1 XBP1

Decreased expression (123):
ADGRG6 ADISSP BDH1 BIRC5 BRCA1 BUB1 CCDC85B CCNA2 CCNB2 CCNF CDC25A CDC25B CDK1 CDK4 CDKN2A CEACAM5 CENPF CENPU CHEK2 CITED2 CLU CSE1L DEFB1 DLGAP5 DLK1
DTL EMX2 EXO1 EZH2 F12 FABP5 FBL FEN1 G3BP1 GINS2 GPI GPSM2 GTSE1 HADH HEBP1 HLA-DQB1 HMGB2 HMMR HOPX HPRT1 HS3ST1 HSPA8 HSPD1 IGFBP3 IMPDH2
KIF15 KIF20A KIF2C LAPTM4B LBR LIG1 LMNB1 LRP8 LY6E MAD2L1 MCM2 MCM3 MCM6 MCM7 MELK MGP MMP7 MRPS2 MTA1 MTHFD1 MTHFD2 MYC NAP1L1 NFIB NHP2
NME1 NMU NOLC1 NOP56 NPM1 OXCT1 PBK PCNA PHGDH PLK1 PLK2 POLR2I PPIF PRC1 PRKDC PRR7 PTTG1 RAMP1 RFC3 RFC5 RNASEH2A RPA1 RPL22 RPL36 RPS21
RUVBL2 SLPI SMC4 SORL1 SPINK1 SRSF6 SRSF7 ST7 STMN1 SUV39H1 TACC3 TFPI TMEM97 TOP2A TP53 TPX2 TRIP13 TTK TUBB TYMS UBE2C VCAM1 WNT5A
